Organism: Homo sapiens
Source: Harmonizome dataset CMAP Signatures of Differentially Expressed Genes for Small Molecules
Set type: small molecule perturbation
Association: gene-small molecule associations by differential expression of gene following small molecule perturbation
Measurement: gene expression by microarray

Increased expression (100):
- HR (HR lysine demethylase and nuclear receptor corepressor)
- S100A8 (S100 calcium binding protein A8)
- MGAM (maltase-glucoamylase)
- NEURL1 (neuralized E3 ubiquitin protein ligase 1)
- SERPINA7 (serpin family A member 7)
- TMEM8B (transmembrane protein 8B)
- PLD1 (phospholipase D1)
- MYOF (myoferlin)
- IFI6 (interferon alpha inducible protein 6)
- INHBA (inhibin subunit beta A)
- GAS2 (growth arrest specific 2)
- SSX3 (SSX family member 3)
- ARTN (artemin)
- ANP32A-IT1 (ANP32A intronic transcript 1)
- PPP2R3B (protein phosphatase 2 regulatory subunit B''beta)
- PTGER2 (prostaglandin E receptor 2)
- YPEL1 (yippee like 1)
- CORT (cortistatin)
- NR4A2 (nuclear receptor subfamily 4 group A member 2)
- TEF (TEF transcription factor, PAR bZIP family member)
- RXRB (retinoid X receptor beta)
- TXNRD2 (thioredoxin reductase 2)
- PTGDS (prostaglandin D2 synthase)
- CD82 (CD82 molecule)
- TRIM3 (tripartite motif containing 3)
- FBXW10B (F-box and WD repeat domain containing 10B)
- RUNX1 (RUNX family transcription factor 1)
- ASPHD1 (aspartate beta-hydroxylase domain containing 1)
- NUMA1 (nuclear mitotic apparatus protein 1)
- MIR622 (microRNA 622)
- CTSF (cathepsin F)
- LRCH4 (leucine rich repeats and calponin homology domain containing 4)
- CDH6 (cadherin 6)
- CNTNAP2 (contactin associated protein 2)
- PLAUR (plasminogen activator, urokinase receptor)
- TSC22D4 (TSC22 domain family member 4)
- NCF4 (neutrophil cytosolic factor 4)
- KIDINS220 (kinase D interacting substrate 220)
- CD3D (CD3 delta subunit of T-cell receptor complex)
- KANSL1L (KAT8 regulatory NSL complex subunit 1 like)
- SDHB (succinate dehydrogenase complex iron sulfur subunit B)
- XYLB (xylulokinase)
- RPL23AP32 (ribosomal protein L23a pseudogene 32)
- TAPBP (TAP binding protein)
- KLHL25 (kelch like family member 25)
- LAMA4 (laminin subunit alpha 4)
- DAGLA (diacylglycerol lipase alpha)
- PKD1 (polycystin 1, transient receptor potential channel interacting)
- HLA-DRA (major histocompatibility complex, class II, DR alpha)
- CACNA1I (calcium voltage-gated channel subunit alpha1 I)
- NEU3 (neuraminidase 3)
- N4BP3 (NEDD4 binding protein 3)
- TMEM144 (transmembrane protein 144)
- OTUB2 (OTU deubiquitinase, ubiquitin aldehyde binding 2)
- UPK3A (uroplakin 3A)
- MBD3 (methyl-CpG binding domain protein 3)
- DOK4 (docking protein 4)
- ADAMTS5 (ADAM metallopeptidase with thrombospondin type 1 motif 5)
- NRTN (neurturin)
- CD34 (CD34 molecule)
- TNFRSF10C (TNF receptor superfamily member 10c)
- ADAP2 (ArfGAP with dual PH domains 2)
- NDUFB7 (NADH:ubiquinone oxidoreductase subunit B7)
- EHBP1L1 (EH domain binding protein 1 like 1)
- DNAI2 (dynein axonemal intermediate chain 2)
- ZFP36L2 (ZFP36 like 2 zinc finger CCCH-type)
- CAMK2B (calcium/calmodulin dependent protein kinase II beta)
- ADAM5 (ADAM metallopeptidase domain 5 (pseudogene))
- SMC1A (structural maintenance of chromosomes 1A)
- ZNF205 (zinc finger protein 205)
- SRCAP (Snf2 related CREBBP activator protein)
- PC (pyruvate carboxylase)
- COL8A1 (collagen type VIII alpha 1 chain)
- SFI1 (SFI1 centrin binding protein)
- GFPT2 (glutamine--fructose-6-phosphate transaminase 2)
- MMP15 (matrix metallopeptidase 15)
- ADAMTS13 (ADAM metallopeptidase with thrombospondin type 1 motif 13)
- CTSZ (cathepsin Z)
- ZXDB (zinc finger X-linked duplicated B)
- SIRPA (signal regulatory protein alpha)
- DNAJC16 (DnaJ heat shock protein family (Hsp40) member C16)
- TLR8 (toll like receptor 8)
- KIAA0319L (KIAA0319 like)
- ICAM4 (intercellular adhesion molecule 4 (Landsteiner-Wiener blood group))
- IL1RN (interleukin 1 receptor antagonist)
- ZNF484 (zinc finger protein 484)
- AK1 (adenylate kinase 1)
- RAD54L2 (RAD54 like 2)
- NBL1 (NBL1, DAN family BMP antagonist)
- PAX5 (paired box 5)
- LARP6 (La ribonucleoprotein 6, translational regulator)
- GRPR (gastrin releasing peptide receptor)
- SUGP2 (SURP and G-patch domain containing 2)
- TAF6L (TATA-box binding protein associated factor 6 like)
- ITGB3 (integrin subunit beta 3)
- FOXG1 (forkhead box G1)
- GDPD5 (glycerophosphodiester phosphodiesterase domain containing 5)
- SIPA1L3 (signal induced proliferation associated 1 like 3)
- CACNA1H (calcium voltage-gated channel subunit alpha1 H)
- PRB3 (proline rich protein BstNI subfamily 3)

Decreased expression (97):
- CLCF1 (cardiotrophin like cytokine factor 1)
- UBE2D4 (ubiquitin conjugating enzyme E2 D4)
- NIPAL2 (NIPA like domain containing 2)
- NUP62CL (nucleoporin 62 C-terminal like)
- STIMATE (STIM activating enhancer)
- KLRG1 (killer cell lectin like receptor G1)
- ENTPD7 (ectonucleoside triphosphate diphosphohydrolase 7)
- HSPA1L (heat shock protein family A (Hsp70) member 1 like)
- BRAF (B-Raf proto-oncogene, serine/threonine kinase)
- KLF3 (KLF transcription factor 3)
- FRK (fyn related Src family tyrosine kinase)
- TMC5 (transmembrane channel like 5)
- LYL1 (LYL1 basic helix-loop-helix family member)
- SLIT2 (slit guidance ligand 2)
- CEP112 (centrosomal protein 112)
- TTBK2 (tau tubulin kinase 2)
- TMA16 (translation machinery associated 16 homolog)
- FBXW4P1 (F-box and WD repeat domain containing 4 pseudogene 1)
- TMEM254 (transmembrane protein 254)
- ZNF204P (zinc finger protein 204, pseudogene)
- ZFHX2 (zinc finger homeobox 2)
- MED18 (mediator complex subunit 18)
- F8 (coagulation factor VIII)
- ANKRD40 (ankyrin repeat domain 40)
- IPO8 (importin 8)
- MDM4 (MDM4 regulator of p53)
- CLUHP3 (CLUH pseudogene 3)
- ZNF350 (zinc finger protein 350)
- TEX14 (testis expressed 14, intercellular bridge forming factor)
- RASL11B (RAS like family 11 member B)
- CAPN5 (calpain 5)
- STX1A (syntaxin 1A)
- NRSN2 (neurensin 2)
- ZNF532 (zinc finger protein 532)
- ZBTB6 (zinc finger and BTB domain containing 6)
- TFF2 (trefoil factor 2)
- SLC22A14 (solute carrier family 22 member 14)
- PARG (poly(ADP-ribose) glycohydrolase)
- CCNO (cyclin O)
- ACTL8 (actin like 8)
- PLPPR1 (phospholipid phosphatase related 1)
- PHC1 (polyhomeotic homolog 1)
- MPP3 (MAGUK p55 scaffold protein 3)
- SCHIP1 (schwannomin interacting protein 1)
- TYRP1 (tyrosinase related protein 1)
- JRKL (JRK like)
- FBXL2 (F-box and leucine rich repeat protein 2)
- GPR176 (G protein-coupled receptor 176)
- FKBP1B (FKBP prolyl isomerase 1B)
- MYO1F (myosin IF)
- PRPH (peripherin)
- ACADS (acyl-CoA dehydrogenase short chain)
- C1QTNF3 (C1q and TNF related 3)
- EML4 (EMAP like 4)
- TMEM38B (transmembrane protein 38B)
- HDAC11 (histone deacetylase 11)
- UBQLN4 (ubiquilin 4)
- CHKB (choline kinase beta)
- BCL9 (BCL9 transcription coactivator)
- BATF (basic leucine zipper ATF-like transcription factor)
- EDAR (ectodysplasin A receptor)
- OTUD3 (OTU deubiquitinase 3)
- OSMR (oncostatin M receptor)
- TM6SF1 (transmembrane 6 superfamily member 1)
- C1orf105 (chromosome 1 open reading frame 105)
- CARF (calcium responsive transcription factor)
- USP19 (ubiquitin specific peptidase 19)
- PHF14 (PHD finger protein 14)
- ELOVL4 (ELOVL fatty acid elongase 4)
- NR1H3 (nuclear receptor subfamily 1 group H member 3)
- DNAJB6 (DnaJ heat shock protein family (Hsp40) member B6)
- MAPK10 (mitogen-activated protein kinase 10)
- ABHD17B (abhydrolase domain containing 17B, depalmitoylase)
- H2AC14 (H2A clustered histone 14)
- ZNF41 (zinc finger protein 41)
- CCDC9 (coiled-coil domain containing 9)
- NME5 (NME/NM23 family member 5)
- CYP1A1 (cytochrome P450 family 1 subfamily A member 1)
- TTC33 (tetratricopeptide repeat domain 33)
- ZNF551 (zinc finger protein 551)
- KIF13A (kinesin family member 13A)
- GNG7 (G protein subunit gamma 7)
- GPRIN2 (G protein regulated inducer of neurite outgrowth 2)
- FAM110B (family with sequence similarity 110 member B)
- MRM1 (mitochondrial rRNA methyltransferase 1)
- DNAJA4 (DnaJ heat shock protein family (Hsp40) member A4)
- HOXC4 (homeobox C4)
- GALT (galactose-1-phosphate uridylyltransferase)
- FAM76A (family with sequence similarity 76 member A)
- TFAP4 (transcription factor AP-4)
- STRA6 (signaling receptor and transporter of retinol STRA6)
- SPIDR (scaffold protein involved in DNA repair)
- CUZD1 (CUB and zona pellucida like domains 1)
- LZTS3 (leucine zipper tumor suppressor family member 3)
- PTPRU (protein tyrosine phosphatase receptor type U)
- CALCOCO1 (calcium binding and coiled-coil domain 1)
- PLCD1 (phospholipase C delta 1)

Gene list: lobelanidine-2897
